PANX2
Homo sapiens, Harmonizome dataset LINCS L1000 CMAP CRISPR Knockout Consensus Signatures

pannexin 2. The protein encoded by this gene belongs to the innexin family. Innexin family members are the structural components of gap junctions. This protein and pannexin 1 are abundantly expressed in central nervous system (CNS) and are coexpressed in various neuronal populations. Studies in Xenopus oocytes suggest that this protein alone and in combination with pannexin 1 may form cell type-specific gap junctions with distinct properties. Multiple transcript variants encoding different isoforms have been found for this gene. [provided by RefSeq, May 2009] (NCBI Entrez Gene Database, 56666)

Link: https://ncbi.nlm.nih.gov/gene/56666
Set type: gene perturbation
Association: gene-gene associations by differential expression of gene A following perturbation of gene B
Measurement: gene expression by L1000 assay

Increased expression (249):
GNAS, ATF3, CA2, AKAP12, H1-2, HSPA2, SAT1, CMAHP, HEY1, TFPI2, IFI27, CXCL12, KLF4, KLHL24, SCGB2A1, H2BC5, MX1, TCIM, WFDC2, TSC22D1, IFIT1, TPPP3, PROM1, EMX2, THBS1,
CXCL2, CD36, SST, S100A8, HSPA6, ARPP19, GPX3, KRT19, SLC38A2, CADM1, CRYAB, DNAJB9, EIF2S3, PDP1, GALNT14, XIC, CRK, GPRC5A, BAMBI, FOSL2, MSLN, COG7, RRAD, NR4A2, CLCA4,
IRS2, ESRP1, GARS1, MLF1, ACKR3, PPP1R15A, PSAP, CAST, ADH1B, CYP4B1, SATB2, BBOX1, RMND1, MT1G, KHDRBS3, IFI6, MAP4K4, MT1F, SUGCT, C14orf132, KLF9, RRAGD, TICAM1, BEX4, S100A14,
PLAT, CARMIL1, GPNMB, H2AC8, HSD11B2, MAP1LC3B, UGCG, HSPB1, GLUL, STC1, OLFML2A, CXCL1, CHP1, DDX11, MT1X, FAM171A1, TNFSF10, LIMK2, ABCA8, L1CAM, NRCAM, MPHOSPH8, TFRC, PTP4A1, TSPAN1,
SORT1, LMCD1, NFKBIE, MICB, DEFB1, INHBA, MYB, DUSP10, COX7A2L, FHL1, TFDP2, HOXD3, SORBS2, EYA2, MT2A, TNFAIP3, NPR1, AOX1, MREG, CHST15, CAB39, BTG3, DUSP5, SLC25A46, NEBL,
MYO1B, FXYD3, STK10, IFI44L, PITPNC1, MAN1C1, GTF3A, C21orf91, GRB14, PIP5K1A, PTBP3, COG2, CSTA, EHF, CLDN7, RETREG1, MMP10, RAB4A, CGGBP1, PMAIP1, CD74, DIO1, MT1HL1, FABP7, MUC4,
CYCS, NXN, LTF, DAXX, TAGLN2, EIF5, PDCD4, CLDN3, PCLO, TNNT1, ALCAM, RGS10, MX2, H2AC6, KLF11, TPM4, SLC12A1, IL6, ARMCX1, MRS2, SEPTIN4, PLIN2, GPM6B, STARD7, BAALC,
CRIP1, ITM2C, PLCB1, CYBRD1, KLF6, TRIM8, SLC39A8, TMOD3, ATP5F1C, GEM, TSPAN7, RNF130, MACIR, LOX, ZG16, FOLR1, MUC16, SLC22A4, MT1H, MOK, TMEM47, SPTLC2, P4HA2, FKBP1B, MT1E,
WASL, UBFD1, TUBA1A, MAFF, WIPI1, SLPI, CEBPG, RALA, HBB, CCNB1IP1, EFHC2, CRIP2, EXOSC4, RANBP9, RIPK2, KRT6A, SLC44A4, ADH1C, SPON1, CD83, GRB7, SUMO1, SH3GLB1, DRC9, QDPR,
PTPN3, CXCL3, ISG20, PCK1, CCDC6, GALNT3, SCN3A, CD14, LINC00623, SERPINB2, CLIC5, NEU1, CTBP2, LYRM1, HSPA12A, ZNF165, PLAUR, PFKFB3, SNHG32, POLR2I, IFT70A, MS4A12, GCH1, SLC18A1

Decreased expression (250):
SIRT3, RPS4Y1, EIF1AY, KDM5D, HOPX, SPINK1, LSM5, CCDC86, ITM2A, CDC20, ZNF589, NELL2, NCAPD3, GOLGA8A, FST, ABHD4, RB1, ZBTB20, MMP7, APOH, CTSZ, ABCC3, SNAP25, AIM2, NEFH,
COL1A2, APOB, KRT18, ORM1, SPON2, TM4SF4, LEF1, CEBPA, ATP11B, MELK, CHI3L1, DDX3Y, RRM1, SEPTIN10, HPGD, TESC, PRKCA, TM4SF1, VAMP1, ALDH1A2, GOLGA8H, MYBL1, ALB, IGF2BP3, LUC7L3,
SRGN, AHSG, IKBKE, SERPINA1, ATP8B1, KLRK1, AKR7A2, SRSF11, RBM26, UBB, USP7, LRP8, AKR1B10, ADO, FUBP1, KRT17, APOA1, PRF1, IPO5, CX3CR1, ARHGDIB, NEAT1, APOA2, COL5A2, ABCC4,
CD151, GNLY, IGFBP1, ANP32E, ADI1, FZD2, ANXA10, MTCL1, KLK2, HNRNPA3, IGSF1, CAMKK2, TES, ITK, HLA-DQA1, HMGB2, IL7R, CBX5, SPEN, RAD21, TBL1X, SNX1, HACD2, ALOX15B, SFRP1,
LGR4, DYNC1LI2, EFHD2, COL3A1, NME3, RNF128, ANKRD11, BGN, NTS, MMP12, MET, DHFR, NTRK2, IPO9, CD8A, ITIH2, DEGS1, CD320, SELENOP, MMP2, SKP2, RDH11, CGA, MAP3K5, KIF20A,
SNTB2, AGRN, ACTC1, CHIT1, ICMT, GZMB, LRRN3, USP9Y, CCL4, COL4A5, MLEC, MTR, HEPH, EXOC7, TRIO, CERK, GGCT, MAPKBP1, MGP, AFP, SRC, ATP8A1, ADGRG2, POLR2L, DHRS2,
PLS3, TAOK3, TALDO1, GPR171, FBXW12, PHACTR2, GBP1, PLCB3, NOTCH2NLA, LONP2, BST2, ANXA5, TUBG1, TACC3, NPY, KANK1, IGHMBP2, PTCH1, TBX3, TM4SF20, ERBB2, DNMT1, ACSL1, AKR7A3, PSMD10,
SMCHD1, RUFY3, KRT1, SNHG14, ANPEP, FGA, GZMA, XYLT1, NES, HNRNPA2B1, RPS17, ITGAX, S100PBP, SIGMAR1, ZNF160, CLEC11A, TMEM80, ITPR3, WWC3, SLAMF1, PPP1R14B, CNDP2, PPL, STAG2, MDFIC,
LPIN2, F13A1, RLN1, NAA40, CCL19, SKIC3, GRP, NDUFB6, PTN, PPFIA1, GZMH, FOCAD, SEMA3C, CITED1, PPIH, NR2F1, HOXA11, TTR, STUB1, XCL1, DMXL1, BANK1, AKR1C1, TNK2, IL2RB,
TIA1, RIC8A, CSF2RB, STK25, GALNT10, GTSE1, FGL1, CD52, MAF, CD1C, NAP1L4, NQO2, TSPAN8, PSMD13, PRKDC, TMEM106B, ZNF532, GLS, COL4A6, ZFC3H1, RPA1, CTR9, DKFZP586I1420, DPYSL3, TFF3
